# CRCGN008_HEPG2_24H:O04

Organism: Homo sapiens
Source: Harmonizome dataset Carcinogenome Chemical Perturbation Carcinogenicity Signatures
Set type: small molecule perturbation
Association: gene-small molecule perturbation associations by differential expression of gene following small molecule perturbation
Measurement: gene expression by L1000 assay

geldanamycin 2.5 um perturbation at 24 h in HEPG2 (Carcinogenome)

Increased expression (1000):
CDPF1, UBE2L6, P4HA2, HSPA1A, TIMP2, H2BC21, H2BC12, MSRA, FRS2, DUSP14, CDK7, BAG3, FBXO7, BAD, BNIP3L, DNM1L, NPDC1, HSPB1, PTK2, PRKCD, TM9SF2, ASB7, ABCC5, LCN2, FOXO4,
BZW2, RPL39L, ABL1, USP7, GRWD1, YPEL5, CYTH1, DNAJC15, VAV3, UGDH, LOC124907782, BLCAP, LGMN, GOLT1B, HAPSTR1, TNIP1, TWF2, SHB, NUDT9, FOXJ3, ARL4C, OSER1, PRKX, JUP, CGRRF1,
GHR, CARMIL1, WASF3, NCK1, DHRS7, CIRSR, ATP2C1, NR3C1, SACM1L, FAM20B, TBPL1, TM9SF3, TLR3, PPP1R13B, ORC4, GTPBP8, GDPD5, CAPN1, FASTKD5, TXNL4B, YTHDF1, CYCS, TMCO1, RALB, H1-5,
IST1, HMGCR, TERF2IP, GPC1, TMEM109, BCL2L11, ETV3, AHDC1, GNAI1, RNF19A, EFCAB14, TWSG1, VPS28, FBXO11, EPN3, IGF1R, MTCH1, PTPN1, AKAP8L, NSDHL, ZNF16, NCOA3, MKRN1, ATG5, STYK1,
MPZL1, PYGO1, SEMA6C, BCO1, CTNND1, TAF13, ATP1B1, FOXB1, RNASE7, SARAF, NEU2, UBQLN2, COL4A1, ZNF205, HMGCS1, ADAMTS8, ZCCHC14, ASIC2, PHAF1, ZCCHC10, SLC35F5, MMP25, TMEM50A, KAT6A, CNOT8,
RFNG, HMHB1, RCE1, BIRC2, ATG16L1, LAPTM4A, KITLG, MMAB, ZNG1A, BBX, DERL1, TNFSF18, INSL5, SUMO1, HMG20B, ZNF362, DCAF6, BMPR2, IBSP, CUX2, GADD45G, ECD, LRPAP1, PPP2R5A, WAC,
SDK2, TP53BP2, DAZAP2, AMN, ZDHHC7, NGRN, HDAC2, SNX7, CCDC186, ENTPD2, OSBP, ATP11B, SYF2, MFSD6, ABCC4, SNIP1, MAPRE1, RNF114, PAQR5, ITM2C, ZNF322, GSTZ1, NR2F6, PKD2L2, TIPARP,
RNF11, MYEF2, PRCP, SLC35A3, CEP57, PTMS, SPSB3, ZSCAN2, HBP1, TXLNG, DCTN4, USP3, PARP1, CDKL1, AP1G1, ZNF254, CAB39, SESN1, SPOCK3, GPR162, PKNOX1, HSPA1B, BEST2, ZBTB7C, TESK1,
BCL7B, CCDC6, CIAO3, TBC1D15, SEC14L4, FOXD2, AXIN1, IMPG2, MYO10, ZNF675, OSGIN1, RGPD1, KLHL24, SSTR3, CPLX2, DGKB, SNRNP35, INHA, NOTCH1, GAL3ST1, LBR, ERP44, GADD45B, SKP1, CAB39L,
ADGRD2, ABI1, USP6NL, H2BC14, FXR1, DDHD2, CUL2, TSPAN3, ANKMY2, GPR85, CASS4, AFDN, CEMP1, ISCA1, SCRN3, CYTH3, RAB27B, SLITRK2, SGCB, TSC22D3, GLUL, ARF1, UBN1, TRPC3, DNAJC28,
WNT7B, CACNA2D1, IL21R, NCK2, LIFR, RANBP9, GABPA, ABHD4, CDC40, CSF1R, HUNK, TBCC, RASAL2, SRC, WDR47, GMPR, UBXN7, ACOT9, SAP30L, PLEKHF2, MAP3K13, HSD17B11, KIF26B, BMP3, FUT1,
LMAN1, LRRC42, WT1, BRSK2, MXD4, FLT4, FAABTP, SCAI, ACOXL, TMEM132A, LPGAT1, TXNIP, CREG1, RGS10, P2RX2, GABRA3, DGKE, FABP2, GATA6, PPIAL4H, GUCA2B, RRAS2, MAP3K2, ADRA2C, SEPTIN5,
PSMD9, IL26, MACO1, LCMT1, SPON1, LOC122526780, HTRA1, ASTN2, SETD2, FBXW11, ZNF248, AKAP5, GLRA1, P4HA1, THNSL1, ZNF394, CEP97, ANXA11, GNGT1, MAP1LC3B, ZNF132, SPCS2, VHL, CTDSP2, TBC1D22B,
PDIA5, CDK19, QSER1, HACD3, CAMLG, TNFRSF10D, RAB11FIP2, EMC3, MRPL48, ZKSCAN8, CD177, PPM1A, PRDX5, POU1F1, CFLAR, TMEM212, CD63, GPR39, ARMCX4, CD22, CYSLTR1, MOK, IQSEC2, KIAA0513, NHERF2,
MYO5A, CSNK1G3, KLHL1, TAPBP, VAMP3, GMEB2, TCEA2, CYP20A1, METTL16, CCDC69, PRKN, ZMYM5, ATP6V0C, H2BC3, ZC3H3, ZXDB, NDUFAF5, TNNT1, BTBD7, EED, PRMT8, FGF8, LMTK2, EFNB1, MAP4,
PNRC1, DOK4, SLC35A1, POLH, FOXL1, MED21, CCDC144A, ZNF350, ADRB1, ICAM5, RFXAP, MNS1, IGF2R, BDH1, POU3F4, SYN3, SEMA3D, GFOD1, KIRREL1, POU4F3, DLGAP1, JADE2, FRMPD4, WDR82, CCNK,
LTB, HHLA2, TLX3, OGA, PRDM10, CABP2, FBXL2, EXO5, RB1CC1, SIX2, OSBPL9, WDTC1, NKX2-8, COX7A2L, ZNF768, ADRA1B, EFNA2, ANKS1B, PALS1, DDIT4, TUFT1, NEUROG2, MTUS2, DCTN6, HOXA2,
SERPING1, GABARAPL2, BCAS1, CNPY4, SMNDC1, TAF7L, CRYGC, GLO1, UBE2B, ZNF263, SLC28A2, H1-2, RTP4, SLC9A2, SMIM40, ASDURF, STIM1, ZNF646, CNPY3, KCNA4, IL2, KLHL7, ST3GAL5, PLA2G2F, STS,
COQ8A, ARIH1, MAPKBP1, RBMS2, RAG2, DYNLT3, TEF, ADRA2B, CASP7, ZNF460, NDRG1, DSTYK, FOXC2, LRRTM4, LBX1, MBTPS1, DRD1, IRX4, FEM1C, PURG, MLNR, NIPAL3, ZFAND3, IDI1, MS4A12,
CREBBP, PLAAT2, PRRG4, BAHD1, PPIE, CCDC106, ZBTB5, RAD21L1, PIK3CA, KPNA5, USP21, CTSD, WIPF2, TRIM49B, SSTR1, CDH12, CETN2, CD46, ZFP64, SCIN, PLCH2, DNMT3A, H1-4, IRX5, DRD3,
DNAJA1, IGF2BP2, HNF4G, MILR1, H2BC4, SCN2B, RNMT, ELAC1, MTFR1, ATG14, GTF3C3, CRTAM, RERE, AVIL, MOB4, MUC4, MROH9, NEUROG3, RAB6A, ZNF358, DENND2B, HES2, TNF, RTF2, ZFX,
DDX6, DOC2B, NUCB2, CABP5, G3BP2, KCNV2, MYLIP, UQCRC2, ATP1B4, GPR63, SSTR5, PDCL, ST6GAL1, PSMB8, ZNF250, FNBP1, GAS6, VEZT, MDFI, SYPL1, PTPRS, ZBTB10, PAK4, PBOV1, LRRC37A3,
CDKN2D, NDUFA5, GPR161, IKZF5, CNNM4, LITAF, H2BC9, SPAG7, ELK4, DSE, ARRB1, RBM22, RFX3, MAP1S, ST8SIA2, RIPK1, RALA, RMND5A, ALX4, ZNF749, ARL17B, DNAJC3, MED25, KLF3, TMEM50B,
PLEKHB2, ZNF214, KIAA0232, MAPKAPK2, HOXB3, ADGRE5, PRR5L, ARHGAP35, AFF4, SPTLC2, PHF13, RAD21, WASL, CLDN5, CCL24, UBXN1, PYY, AQP8, FGF17, OR3A2, GCNT1, FEZF2, POMT2, PTPN2, WNT8B,
TNRC6B, SERINC3, GAN, TNFRSF9, CATSPERH, EMP2, MTRF1L, CD59, P2RX3, DAPK1, MC1R, EMD, TEX12, TRIM56, CDK13, NACA2, PTTG2, SPAG8, NDEL1, PAPOLB, IFNA2, ADGRF1, VPS37C, PRDM9, CLDN14,
DTX2, CABP1, SORBS1, PSEN2, CDK5R2, CCT8, TACR1, ERG28, CMKLR1, GFI1B, SPI1, CNTN5, ANKRD2, STIMATE, TXNRD2, GRHL2, CFAP68, PTPN21, SMIM8, SHANK1, POU6F2, ZFP69B, CCT8L2, ZC3HAV1, KNL1,
ARID4B, NXN, GNAI3, SNX3, TTC3, MEAK7, CNPY3-GNMT, SENP5, UBE2G1, TRMT9B, HS3ST1, BCAP31, PLP2, MERTK, FOXD3, SHROOM2, VSX1, HSF2, SPTLC3, RAB11FIP1, BAZ2A, RYBP, FAM204A, THUMPD1, ZNF787,
NKX3-2, STBD1, ACAD10, DUSP21, C5AR2, PLA2G15, CYLD, ERO1B, LPAR4, ACP3, GRIA1, UBE2L3, ZIC4, SPACA1, IP6K2, NAPG, TPD52L2, TRIM13, GBX2, ZFHX3, AKR1C4, COMMD9, CYP2A13, VN1R1, PI4K2A,
ZBTB33, IFT38, PDCD1, P4HTM, RMC1, AHNAK, ACTR8, PRICKLE3, GNA13, ARHGAP28, CFAP43, MKRN3, EDN1, DDR1, STK10, IKZF2, SELENBP1, DOC2A, AMELX, PLA2R1, KIF24, COPS8, MOGAT3, B3GALT5, FCHO1,
SPEG, BIRC3, COQ8B, FSCN2, TLL1, TRAF6, ATXN3, KLHDC10, HSF1, MEF2A, PAFAH1B1, FPR3, SOX1, SRD5A3, MCHR1, PCDHGA11, KCNK12, PAEP, NOSIP, DCAF13, LRRC3, SUN1, NR2C2, MXI1, ARMC9,
MCF2L2, RNF187, GPBP1L1, SACK1E, UBTD1, PDE12, EXD3, HSPA4, SLFN12, SRD5A2, EPB41L4A, HPSE, SIGLEC1, CYP7A1, MBTD1, MALT1, VASH1, CCNA1, KIAA0408, NPAS1, BIRC7, TUBA3E, GNB5, USP53, ELOA2,
OXCT1, GRN, CACNB3, GALR1, ELL, FASN, STK17B, SEC31A, COL2A1, NUMA1, CRELD1, MED24, CAMK1D, SAMD14, STX17, IL1B, ZNF444, NOX3, MCUR1, F11R, CUL3, DNALI1, PLCH1, ZNF493, SLC11A2,
GABRA5, MAIP1, SGTA, TRIM49D2, OLR1, ARL4D, PTTG1IP, KHDRBS2, PTGDR2, COL4A6, VANGL1, ATXN7L1, AFF3, PDHX, EIF3H, GNAL, FETUB, TIGD6, PLEKHG3, ZBTB3, AP4E1, HTR2B, DMRT1, ZBP1, CCDC121,
MAGEB3, SUV39H2, FBXO22, RIN1, SP100, PPFIA3, ECHDC2, THAP1, TMEM127, NFKBIL1, ARID5A, IL15, IMPG1, PHC3, SYNDIG1, FLT3LG, ALDOC, RFPL1, NRXN3, P2RY10, ANO2, EXT1, NTN3, SIM1, IFT54,
GRM7, CRX, ZNF234, NUDT21, HRK, H4C7, MLLT1, TMEM156, ULK1, TIMM22, KRTAP9-9, ZNF174, ONECUT1, FOXE3, BTC, YTHDF3, CASZ1, PEDS1, ACACA, RNF103-CHMP3, ZNF585B, PDE6C, MYL7, CAPN9, RETN,
FBXO34, DMTF1, NFIL3, ILRUN, GID8, TPM2, GP9, P3H2, IL9, RGS11, ALPP, GRIK4, CDKAL1, COBLL1, BSG, MBD5, SPATA31C1, GLP2R, CNGB1, VPS26C, CCNJL, JRK, GOLGA6B, LRP12, PRKRIP1,
PGLYRP1, GLRA3, IL17F, A4GALT, OTUD7B, DENND4C, ATP2B1, SUSD5, WBP11, TBR1, CCNG1, TAAR5, PLEKHH3, DOT1L, ZBTB43, TMOD2, GABRG3, R3HCC1L, CACNA1C, TAB2, ARHGEF17, TRAF5, PCDH7, TCAP, SSTR2,
PHF21A, ABI2, HOXD10, SLC6A11, YY1AP1, PI3, NAB2, DCC, PCDHA10, NUP153, ADAM28, RPE65, SCGB1D1, OR2W1, ADAMTS20, SPRYD7, YME1L1, LRRC19, DNAI2, UEVLD, FBXO31, CORO1A, SIX3, LCOR, PPP4R3B,
POLR1A, TNFRSF11A, FGF12, CDC42, SLC1A1, GRIN2D, RUNX1, ZFYVE9, GRM5, HPCA, KAT6B, RLN1, YY1, OR2B2, SCARB2, MGST3, SQLE, EIF4A2, LMF1, HOXA6, ZNF345, ZNF221, CTDSPL, TIMM17A, IFT74,
OTUB1, ZNF780B, PTPRF, POLR2K, ATP2B3, WNT1, PNPLA4, CAMSAP1, MON1B, TMLHE, ZNF195, ERI3, CNTNAP3B, GUCY2D, ABCG1, DLL3, CAMK2N1, HLX, DYRK1A, MTSS2, SORCS3, KDM5B, TNKS, ZBED8, CNKSR2

Decreased expression (685):
STUB1 GALE SLC5A6 CDC20 ZDHHC6 DPH2 NIT1 PLS1 C2CD5 ANKRD10 MELK CNDP2 DUSP6 FABP5 CDK4 MRPL12 PPP2R3C ASCC3 DSG2 TIMM9 MRPS16 POLR2I SLC25A13 IER3 RUVBL1
ABCB6 TCERG1 ITGAE TLCD3A CHMP4B NFKBIA SKIC2 PSRC1 INTS3 ICAM3 SUV39H1 ELAC2 TUBB6 CCDC86 NT5DC2 HEATR1 PAFAH1B3 PYCR1 NENF MYC DDB2 TRIB1 ZW10 HMGA2 ETFB
TSPAN4 AURKB CCNA2 PCNA IARS2 STX4 UBE3C ACOD1 IFRD2 CETN3 MYBL2 PCK2 CBR1 CDK1 NLRP2B ADO PSMG1 PMM2 RFC2 STAMBP RSU1 COG4 PREB ACAA1 POLE2
TCTN1 CPSF4 RXYLT1 ARFIP2 SNRNP40 CHMP6 DHX29 PLEKHJ1 RPS4Y1 ICAM1 KHDC4 FAM216A GNPDA1 UBE2A TOP2A PUS1 SRMS AGL TFB1M TRIP13 NOC3L RBM15B CD320 MTG1 SCAND1
CCP110 SPDL1 DECR1 CCNB2 CENPX DFFA MRTO4 GDF15 PEPD POP5 TRMT13 ENOPH1 MPV17 MYLK RPIA FARSA EIF2B4 BIRC5 VAT1 TOR1A ALG6 BCS1L STK25 CHIC2 ASF1B
POLD4 POLR1G ZMIZ1 SLC38A10 IPO4 SRRD ACADM TXLNA MTERF3 AZGP1 NDUFAF3 LDHD ZNF593 DNA2 MCM10 PMS1 DAZAP1 PIK3R4 NHP2 RRP9 MAPK9 LCMT2 ISOC1 KIF14 TIPIN
NUP85 TUBG1 OXLD1 CDCA4 COPS7A QTRT1 ABCE1 GNAS DUS1L SPG11 TIMM10 TOPBP1 PFAS SERPINE1 KEAP1 FOSL1 ACP6 ERO1A POLA2 RAP1GAP TCFL5 PRR3 ACY1 AK8 MRPS7
POLA1 TDP1 EXO1 TIMM8B TRAPPC12 PDCD11 NCAPG2 UQCRQ TMEM147 LSM6 ZNF692 KIF15 POLR2L NCAPH TBC1D31 RIOX2 SCCPDH BAZ1A EXOSC5 ASL HADH WDR43 PIPOX FGR GMPPB
NOP2 DDX56 CAPRIN2 MGP RRP12 COA3 CCNB1 WASHC4 AARS1 ICAM2 SMG9 NIPSNAP1 METTL1 PPY GLRX CTPS1 GLOD4 SLC25A10 SLC25A11 CASP8AP2 CCDC90B PRKDC SQSTM1 SMYD5 SMC6
ASPM MDN1 HOOK2 FN3KRP ZNF83 ARHGAP1 FANCI ITPA IDE IBTK ZBTB35 RWDD2B GPN3 TRIB3 MTHFD1 TRMT2A POLE MSANTD2 FOXM1 MUS81 EIF2B1 EXOSC8 GEMIN6 CARD8 PAGR1
CENPE KNTC1 MED13 SLC35B1 NDUFB1 DTYMK MAD2L1 HTRA2 MSRB1 BRCA1 MCM7 COA4 FOS RPA3 ASPSCR1 KRT7 DAPL1 RELB OIP5 STT3A FTSJ3 ENTR1 MCM5 ATXN2 POLK
CDK2 MINDY1 SLC50A1 DDX11 GINS1 DERA CYBC1 PUS7 AKAP8 ATIC FIS1 PCYT2 THTPA NME1 ECH1 NUP88 CCNE1 RMI1 CISD1 AGAP4 BLM MRPS33 GCDH GEMIN2 EGR1
COQ4 RUVBL2 RFC5 PPIP5K2 MTO1 NOP16 EBNA1BP2 CCDC15 SLC2A6 AKAP11 USP11 CPNE3 DDX3Y MAPK13 RRS1 TP53I3 NPLOC4 PAM16 CDCA8 CDC7 PFN1 SRSF2 HGH1 ZWINT SUCLA2
ACOX1 PGAM4 WDR12 TRIM27 CYREN ENDOG RPP38 ATP5MC1 ZWILCH MRPL17 DDX19A DENND5A MAK16 TEDC2 PRMT3 MSH5 MTARC1 RNF128 WDR3 APBB3 HYI CBR4 TRAPPC11 UBA2 CD40LG
MRPL58 RPS27L FTSJ1 PIGF TERF2 BYSL PLS3 TRIP6 NAT9 SEC23A RNASEH2A NOP10 CHAF1A NUP42 MYBBP1A ST6GALNAC2 UMPS NUP62 ABHD6 DNAJC13 NACC2 DHFR HMMR DHRS2 TPGS1
TTI1 DSN1 KIF18B HAUS5 SPOUT1 EMC9 DENND4B YRDC TSNAX RAD51C OR1F1 SACS MRPL3 CEP85 CSTF3 BORA CEP83 MORC2 BOLA2B WSB2 PYGL EXOC1 AKR7A2 MARCKSL1 STOML1
NEK4 GTF2H5 GK ESF1 HGS AGMAT STX10 RSAD1 SOX9 P4HB MCAT BLTP2 ADSS2 ACO1 SLC25A15 ATP5PD VARS1 UCHL5 APBA3 AGA CAPN10 GLB1L SLC39A4 MUL1 ENOSF1
UTP20 GATM DPP8 MACF1 SYNE2 S100A13 YARS1 ABHD14A POLR3K AK6 ABCC2 TCEAL4 DIXDC1 NCLN MAT2A EEF2KMT JADE1 MICU2 MRPL23 UPF3B VCAN SSBP1 PYROXD1 TMEM43 FAM174C
MKS1 IFFO1 CHST2 DCK CERK ZNF232 BCKDK FASTKD3 AP1AR EGF ORMDL2 IMPDH2 HNRNPAB SNX5 MTMR11 GTF3A GCN1 ZNF146 METTL13 SPHK1 LYSET PPFIBP2 NAP1L4 APEX2 SPRY4
HMGB2 TRAPPC4 LIF TCTN3 S100PBP NOC2L TIMM13 PEX10 CIDEB GPX4 RPAP1 CENPA KIF4A ADI1 TNNC1 TBC1D10C PRPSAP1 CDC25B COMMD8 SMPD2 MZB1 ABHD11 MXRA8 LYZ PRODH2
MTX1 NUTF2 TG NADK SGSH CEP55 DHRS4 FEN1 IL4R DNMT1 UFL1 MDC1 TALDO1 FPGS SRP54 HNRNPL PALB2 SPAG5 LUM NDUFC1 HJURP ZNF274 LRFN4 CEP170 APPBP2
C5 GTPBP3 VMP1 NSMCE4A DSCC1 HIRIP3 SLC10A2 NARS2 SENP6 MRPL46 GATB LIPG SERPINE2 TROAP MCM4 RMDN1 FUT8 BCL7C NUP37 FAAP100 EMG1 CUTC ZNF518A DPAGT1 NOP56
SHMT1 SDHAF1 HMGCL TUFM TFE3 PAQR4 SUPT20H SLC2A8 RBBP4 CDC6 TTC4 RANGRF NLE1 BBS1 ZNF562 FNDC3B ID1 SMAD1 DVL1 URB2 PLSCR1 MRPL57 DDX5 TTC27 SLC2A9
SLF2 NID1 TRIM9 SNF8 MEA1 WDR77 SPTSSA FANCG AIMP2 ZNF260 WEE1 CDCA3 CD36 DENR SOBP APOLD1 PLA2G6 ZNF280D HPD KHK NEIL3 CYB5R1 PACSIN3 CLCC1 SUZ12
CDO1 HACD1 PHIP CNTRL PDF C1RL KRT75 A1CF PDE6D APEH U2SURP TBP TMEM165 MYD88 PSME2 EIF2S1 NLRX1 SERPINA2 MEPCE MCM3 ZNF76 ADAMTS9 SPG21 ENTPD6 MYCBP
TRMT5 SRSF7 SMC4 ATP8A2 STMN1 TSR1 NEK1 TXNDC5 SELL SLC1A4 GSTM4 UBA3 ITGA7 FKBP3 S100A6 SETD6 NDST2 ZPR1 FBN1 PECR SURF2 SOAT2 SMG8 DNAAF2 NUP205
PSMC5 DCXR ITPRID2 LPXN TPD52L1 PDCD6IP PCYOX1L POLI MTCH2 DACT1 VKORC1 ITGAX HBQ1 STAC RAB4B PES1 SRRM5 IL13RA2 ATP5MF MGST2 ANKRD17 FIRRM DARS1 ZBED5 GSTM2
CDKN3 TMX1 ADGRL4 EFR3B PTCD3 NDUFAF1 SLC39A1 TACC3 B3GAT3 TZMP1
